Gene list: MCF7 GLESATINIB(MGCD265) 100NM 24H
Species: Homo sapiens
Database: Enrichr library Sciplex Drug Perturbation Signatures 2025
Set type: genes differentially expressed after treatment with a drug or compound
Resource: https://jaspar.elixir.no/

Up-regulated or higher (498):
AAGAB ABAT ABHD2 ABL2 ACVR1B ADIPOR2 ADISSP ADNP2 ADRM1 AFAP1 AGO3 AGPAT3 AHCTF1 AHDC1 AHNAK AK1 AK8 ALCAM ANGEL1 ANKRD13D ANKRD26 AP4E1 ARHGAP5 ARIH1 ARL15
ARRB1 ASH1L ATE1 ATF7IP ATP13A1 ATP1A4 ATP1B3 ATP2A3 ATP5F1E ATP8B2 AUP1 AURKA AVL9 BACE1 BAZ1B BCAS3 BCLAF1 BIRC6 BMPR2 BRD7 BTBD9 BUD23 C1QTNF6 CADM1 CAMK2D
CANT1 CAPRIN1 CARM1 CASK CCN5 CCNB1 CCND1 CCT4 CD63 CDC14A CDC42BPA CELSR2 CENPF CENPP CEP350 CEP83 CERS2 CHD4 CHD7 CHPF CLDN4 CLOCK CNNM2 COA1 COG4
COL4A5 COP1 COX5B CPNE1 CRACD CS CSDE1 CSTPP1 CTNNA3 CTNND2 CTSB CUEDC1 CUL2 CUX1 CXXC5 CYB561 DBI DCAF7 DDAH1 DDHD1 DDX5 DEK DENND1A DENND5A DFFA
DHCR7 DIAPH1 DIAPH2 DICER1 DIP2B DLC1 DNAAF9 DNAJB14 DNAJB6 DNAJC7 DNMBP DOCK4 DOCK5 DPP8 DSPP DTNA DYM ECI1 EEIG1 EFCAB14 EIF4G3 ELAPOR1 ELOF1 EMB ENAH
EPCAM EPHA4 EPS15 ERH ERMP1 ERO1A ESR1 ETFA EXD3 FAF1 FAF2 FAM234A FAR1 FARP1 FAU FBXL18 FBXW11 FLNB FNBP4 FNDC3B FPGS FRMD5 FRMD8 FRS2 FUCA2
FUT8 FXYD3 GALNT6 GAN GAREM1 GART GDE1 GINM1 GLCCI1 GLG1 GNA11 GNAI2 GOLGA2 GOLGB1 GOLM2 GOLPH3 GPC6 GPRC5A GPS2 GREB1L GRN GSE1 GTF3A GTF3C4 GULP1
H2AC6 HDAC9 HECW2 HID1 HIVEP3 HLA-A HLA-E HMGB1 HNRNPR HOOK3 HS3ST5 HS6ST1 HS6ST3 HSP90AA1 HSPA8 HSPA9 HSPB1 HSPD1 HSPH1 IGFBP4 IMMP2L ING5 INTS13 INTS3 INVS
IPO4 IREB2 IST1 ITGB5 ITPR2 JMJD1C JMY JPT2 JTB KANK2 KAT6B KAT7 KATNIP KDELR1 KDM2A KMT2C KPNA4 KRI1 KRT18 KRT19 KRT8 KRT80 KTN1 L2HGDH LAGE3
LAMP2 LARGE1 LDLRAD4 LEPROT LGALS12 LIMS1 LLGL2 LMBR1 LOC112694756 LRBA LRRC41 LRRC8B LYRM2 MACO1 MAD1L1 MALRD1 MAP2K2 MAP4 MARVELD3 MAST4 MAZ MBNL1 MCC MED13 MEIS2
MEIS3 MGAT5 MICU1 MKI67 MMAB MNAT1 MRPL3 MSI2 MTCL2 MTERF1 MTR MVD MYB MYCBP2 MYH14 MYO1D MYOF NAA25 NCAM2 NCOA4 NCOA6 NCOR2 NECTIN1 NECTIN2 NEO1
NHERF1 NIPBL NKTR NMD3 NOS1AP NOTCH3 NPAS3 NPC1 NPNT NR2F2 NRCAM NRIP1 NUBP2 NUCB1 OAZ1 OSBPL10 P4HB PABPC1 PACS1 PARD3B PATJ PCSK2 PCYOX1 PDE8A PDIA4
PDZRN3 PERP PGAP6 PGM2L1 PGP PHACTR2 PHF3 PHIP PHTF2 PIGT PIK3CA PKIB PKM PLEKHA5 PLEKHA7 PLK2 PLXND1 PMEPA1 PPIC PPM1H PPP1R12B PPP1R13B PREX1 PRNP PROC
PRPF8 PRSS23 PRSS8 PRXL2A PSMA5 PSMB5 PSMB7 PSMD2 PSMD7 PTBP2 PTPN12 PTPN9 PTPRG PTPRK PXDN PYGB RAB33B RAB7A RAD23A RALGPS2 RAN RAP1GDS1 RAPGEF2 RBM6 RBMX
RCAN2 RCC1 RDX REPS2 RERE RET RHOBTB3 RHPN2 RNF115 RNF216 RNF40 ROBO1 ROCK2 RPL11 RPL29 RPL3 RPL36 RPL7L1 RPLP0 RPRD2 RPS16 RPS18 RPS2 RREB1 RSL24D1
RSU1 SAMD12 SARAF SBNO1 SCAF11 SCAMP2 SCD SCFD2 SCRN1 SCUBE2 SDF4 SEC16A SEL1L SEPTIN9 SERPINA3 SERPINB6 SET SEZ6L2 SF3B2 SFI1 SH3BP5 SLC25A21 SLC25A30 SLC35D4 SLC38A12
SLC38A2 SLC39A1 SLC39A6 SLC4A7 SLF2 SMG6 SMYD3 SNRPB SORT1 SPATA13 SPATS2 SPDEF SPECC1 SPINT2 SPPL2A SQLE SQSTM1 SRGAP1 SRRM2 SSBP4 SSX2IP STAG2 STARD10 STARD13 STC2
STRBP STRN3 SVIL SYDE2 SYNCRIP TACC1 TAMM41 TANC2 TAOK3 TASOR2 TBC1D9B TBX2 TCERG1 TET2 TFAP2C TGOLN2 THRAP3 TK1 TM9SF3 TM9SF4 TMEM106B TMEM131 TMEM167A TMEM64 TNFRSF21
TNKS2 TNPO3 TOM1L2 TOP2A TPD52L1 TPX2 TRAM2 TRAPPC10 TRAPPC9 TRIM4 TSGA10 TTC28 TTC3 TUBA1B TUBA1C TUG1 UBE2H UBE2M UBE4B UBL4A UBR4 UBR5 UIMC1 USP34 VAV3
VPS45 VPS54 VPS72 WIPF1 WNK1 WWOX XBP1 YBX3 YME1L1 YWHAB ZFP36L2 ZMIZ1 ZMYM4 ZNF106 ZNF148 ZNF217 ZNF248 ZNF43 ZNF431 ZNF800 ZNRF1 ZSWIM9 ZZZ3

Down-regulated or lower (500):
ABCA12, ABCC10, ABCC5, ACBD6, ACLY, ACTN1, ADAM17, ADGRG6, AFF4, AGR2, AHI1, AKAP13, AKR7A2, ANK3, ANKRD11, ANKRD17, ANKRD28, ANXA2, AP2S1, APPBP2, APRT, ARHGAP29, ARID4B, ARMC9, ARPP19,
ARSG, ASCC3, ATAD2, ATG10, ATG7, ATOSA, ATP2A2, ATP2B1, ATP6V0A1, ATP9A, ATRAID, ATRNL1, B4GALT1, BAG6, BASP1, BBX, BCL2L13, BICD1, BRCA2, BRD4, BRIP1, BRK1, BZW2, CACNG4, CADPS2,
CAPZB, CARMIL1, CASP2, CBX5, CCDC14, CCDC32, CCDC6, CCDC91, CCDC93, CCSER1, CCT2, CCT3, CD58, CD59, CDK13, CDK17, CEP128, CERS6, CHD6, CHKA, CKAP5, CLINT1, CMC2, CMSS1, CNST,
COX6A1, COX6C, COX8A, CPSF3, CPSF6, CPSF7, CREB1, CRK, CRYBG1, CSNK1A1, CST3, CTDSPL2, DCAF5, DCP2, DDI2, DDX42, DDX6, DEPDC5, DHX9, DLG1, DLG5, DLGAP4, DNAJB1, DNAJC1, DOCK1,
DPY19L4, DSCAM, DSTN, DTNB, DYNC1H1, ECPAS, EDC3, EFTUD2, EIF2AK3, EIF3E, ELF2, EMC10, EMSY, ENOSF1, ERBB3, ERCC6L2, ESRP1, ESYT2, EVL, FAM117B, FANCA, FANCI, FERMT2, FGF13, FHIP2A,
FIS1, FOXK1, FOXN3, FOXO3, FOXP1, FRYL, GATA3, GATAD2B, GFRA1, GGA2, GLO1, GNAQ, GNGT1, GPATCH8, GPBP1, GRB2, H3-3B, HAGH, HDAC8, HDGFL3, HEATR5B, HEATR6, HECTD1, HECTD4, HELZ,
HIP1, HM13, HMCN1, HNRNPA1, HSPA4, IFI6, IFT88, IGFBP2, IGFBP5, ILF2, INPP4B, IP6K1, IRS1, ITCH, ITGB1, ITGB4, KARS1, KAZN, KCNK6, KDM3A, KDM3B, KDM5B, KHDC4, KIF1B, KIF23,
KLHDC4, KMT2E, KYNU, LATS1, LCOR, LDLR, LDOC1, LETMD1, LIN52, LITAF, LONP2, LRIG1, LRP8, LRRFIP1, LSM14A, MACROD1, MAL2, MAML3, MAN2C1, MAP4K4, MAPK1IP1L, MAPK6, MAPKAP1, MARCHF5, MARK2,
MARK4, MASTL, MBD5, MBTD1, MDM2, MECP2, MECR, MED12L, MED13L, MED14, MELK, METTL16, MFSD11, MGMT, MIS18BP1, MKLN1, MLPH, MLXIP, MORF4L1, MPHOSPH8, MROH1, MRPL13, MRTFB, MSH3, MTA3,
MTCH2, MTG2, MYADM, MYO6, MZT2A, NAA15, NAALADL2, NAP1L1, NBAS, NBPF15, NCAPD2, NCAPG2, NCKAP5, NCOA3, NCOR1, NDUFAF6, NEBL, NEDD9, NEMF, NFIB, NHP2, NIPAL2, NRDC, NSD2, NT5C2,
NT5C3A, NTN1, NUCKS1, NUDC, NUFIP2, NUP153, NUP160, NUP188, NVL, OFD1, OGA, OGDH, OGT, OXR1, OXSR1, PAPSS2, PARD3, PARP6, PAWR, PCBP3, PCED1B, PCSK6, PDE7A, PDLIM5, PDS5A,
PIGM, PIKFYVE, PIP4K2A, PIP5K1A, PISD, PITPNC1, PLEKHA6, PLEKHF2, PLXNA4, PMP22, POM121C, POTEF, PPDPF, PPIB, PPM1D, PPM1G, PPP1R14B, PPP1R21, PPP2R5C, PPP2R5E, PPP3CA, PPP4R1, PPP4R3A, PRAG1, PRICKLE2,
PRKCE, PRKCH, PRKCI, PRKCSH, PRKD2, PRKDC, PRLR, PROSER2, PRR14L, PRRC2B, PSMD12, PSMD6, PSPC1, PTGES3, PTPN3, PTPN4, PTPRF, PUS7, RAB10, RAB22A, RAB28, RABGAP1L, RAD18, RAD21, RAD51B,
RAD51C, RAD9A, RALY, RANBP17, RAP1B, RASSF3, RBBP4, RBM14-RBM4, RBM39, RBPMS, RC3H2, RCOR1, REEP5, RERG, REST, REV3L, RFX7, RHEB, RMND1, RNASE1, RNF149, RNF19A, RNFT1, RPL15, RPL18,
RPL23A, RPL28, RPL30, RPL32, RPL35, RPL37A, RPL39, RPL8, RPLP1, RPS10, RPS15, RPS17, RPS19, RPS21, RPS25, RPS27A, RPS6, RPS6KB1, RPS8, RPS9, RSL1D1, RTF2, RYBP, SATB2, SCAMP5,
SCARB2, SCLT1, SDK1, SEMA3C, SERINC5, SERPINA2, SETDB1, SETX, SF3B3, SFTPA2, SGCG, SHLD2, SIL1, SIPA1L1, SKA2, SLC10A7, SLC24A3, SLC25A1, SLC25A29, SLC27A4, SLC43A2, SLC6A4, SLC71A2, SLC9A7, SLTM,
SMAD3, SOS1, SPIDR, SPPL3, SPTLC2, SREBF2, SRPK2, SUCO, SULF1, SUN1, SYAP1, SYT1, TAC4, TAF15, TAF7, TASP1, TBC1D8, TBC1D9, TBCD, TBL1X, TCF25, TENT2, TET1, TFF1, THADA,
THOC7, THSD4, TIAL1, TIAM2, TLK2, TMBIM6, TMED10, TMEM120B, TMEM164, TMEM59, TMPRSS4, TMTC2, TNPO1, TOP2B, TOP6BL, TP53BP1, TPM1, TPM3, TPM4, TPR, TRA2A, TRAPPC8, TRIM33, TRIM37, TRIM44,
TRIM56, TRIO, TRIP11, TRMT2B, TRRAP, TSTD1, TTC39C, TUBD1, TYW1, UBAP2, UBE2E1, UBE2R2, UBN1, UBR2, UQCC1, USP22, USP32, USP6NL, USP8, VDAC2, VHL, VKORC1L1, VMP1, VPS13A, VPS8,
WDPCP, WDR33, WDR37, WEE1, WWP2, YAP1, YLPM1, YWHAE, YWHAQ, YWHAZ, YY1, ZBTB35, ZC3H18, ZDHHC9, ZER1, ZFP64, ZFP90, ZKSCAN1, ZMYM5, ZNF107, ZNF33A, ZNF638, ZNF703, ZNF791, ZYG11B
